# CPC018 A549 6H-rs 39604 hydrochloride-10.0

Organism: Homo sapiens
Source: Enrichr library LINCS L1000 Chem Pert
Set type: genes differentially expressed after treatment with a drug or compound
Resource: https://clue.io/

Up-regulated or higher (103):
PRR14L, MVB12B, CLTA, NOTCH1, KERA, GMNN, PDLIM4, POU3F2, GUF1, ARHGEF4, PSG3, MRM1, DSG2, ATXN10, PIGF, APC2, LHFPL6, TAF5, NPAS2, TOX, PPFIBP2, HUNK, DTNA, ZNF821, CYP2A7,
IMPG1, TAOK1, ITGB4, APOC1, CLCNKB, KAZN, TDRD3, IFT81, CLCN7, C1orf35, QKI, ARSL, CEP104, CSK, C6orf62, TM9SF1, KLF3-AS1, WNT7A, NBR1, BAIAP2, INPP1, COCH, KIAA0509, ABL1, PATJ,
PPIC, TM4SF1, PRAF2, AKIRIN2-AS1, BMP10, PRDX3, DLEC1, RB1, DKFZP434A062, CFAP45, LGI1, NAXD, ITPR1, KCND3, TAX1BP1, CYP51A1, PRC1, CALCRL, MTMR7, MEIS3P1, ECEL1, FGFR3, MT1G, TJAP1, KNG1,
DPF2, BTF3P11, ATP6V0E1, AICDA, HTR2C, NPEPL1, AQP9, XK, PPP1R14B, MAP2K2, DHX38, NCR3, KIF17, APBA1, FRZB, P2RY2, DYRK1B, HAVCR1, REEP4, DUSP14, AKR1A1, TRPM3, IL12A, RTN3, WSB2,
HUS1, CDK10, ZNF329

Down-regulated or lower (48):
ABCD1, PTPRC, NUDT7, EHBP1, BBX, CDSN, ESS2, C3AR1, GDI2, CDC14B, CDKN1C, APBB2, BCAT1, BAHCC1, C3, BMP6, CALM1, ZBED8, IDH2, FUBP1, BTC, TM9SF3, ARHGAP25, AQP1, EPRS1,
ARID1A, CLN3, CACNG4, MAN2B1, LINC00574, ACSBG1, KDSR, CBLB, GAPDH, CFLAR, LMF2, CDT1, CDC42EP1, HLA-DRA, AMDHD2, F11R, RFC2, B3GALT1, GINS1, CNTFR, ABHD2, ATXN7L1, HNF4A
